Organism: Mus musculus
Source: Enrichr library Gene Perturbations from GEO
Set type: genes differentially expressed after knockdown, knockout, mutation or overexpression of the named gene
Resource: http://www.ncbi.nlm.nih.gov/geo/

Up-regulated or higher (213):
2410006H16Rik Ackr3 Actc1 Actg1 Actr3 Adcy7 Aldoa Alkbh5 Ambp Ampd2 Ap3s1 Aplnr Arpc2 Asns Atp6v0c B2m Basp1 Bms1 Bnip3 Ca1 Cdkn1c Cfdp1 Ciao2b Cnih1 Cnn3
Col3a1 Col5a2 Cox5a Cox6a1 Cox6b2 Cth D17H6S56E-5 Ddit4 Ddx1 Ddx17 Dennd5a Eef1a1 Eef1b2 Eef2 Eid1 Eif1 Eif3c Eif3f Eif3g Emilin2 Eno1b Ep300 Ero1a F2r Fau
Fn1 Fth1 Gapdh Gar1 Gars1 Gdf10 Gdi2 Gm10269 Gm10335 Gm10709 Gm12191 Gm12508 Gm13363 Gm16374 Gm16409 GM19420 GM19558 Gm19579 Gm3150 GM3601 Gm5643 Gm6402 Gm8225 Gm9790 Gpi1
H19 Hba-a1 Hba-x Hbb-b1 Hbb-bh1 Hbb-y Hectd1 Hk2 Hmgn2-ps1 Hnrnpa0 Hsp90ab1 Ifi27 Ifi35 Ifih1 Igfbp1 Igtp Irgm2 Isg15 Itga4 Itih3 Itm2a Kdm3a Ldha LOC100044627 LOC100047604
LOC100503055 LOC100503721 LOC630855 Meg3 Mest Mif Morf4l1 Morf4l1-ps1 Mpo Mrpl23 Mrpl24 Mt2 Mthfd2 Myh10 Myl12a Myl9 Nars1 Ndufa1 Ndufa2 Ndufv3 Oaz1 Pabpc1 Pacsin2 Parp9 Pebp1
Pfn1 Pgam1 Pgk1 Pkm Plagl1 Pnliprp2 Ppp1ca Ppp2r1a Psenen Lars1 Rbm45 Rbm7 Rfesd Rnaset2a Rnf213 Rpgrip1 Rpl10 Rpl10a Rpl12 Rpl13 Rpl13a Rpl14 Rpl14-ps1 Rpl17 Rpl23
Rpl27a Rpl28 Rpl3 Rpl31-ps12 Rpl31-ps17 Rpl32 Rpl35a Rpl36al Rpl37a Rpl37rt Rpl38 Rpl6 Rpl7 Rplp1 Rplp2 Rps11 Rps12 Rps13 Rps16-ps2 Rps17 Rps19 Rps23 Rps24 Rps26 Rps27rt
Rps28 Rps29 Rps6-ps4 Rps8 Rps9 Rrs1 Scd2 Selenow Serpinf1 Shmt2 Slc2a3 Slc3a2 Slc7a1 Snhg6 Snhg8 Snx17 Sulf2 Syce2 Taf9-ps Tcfl5 Tcp1 Thbs1 Tmem131 Top1 Tpi1
Tpt1 Trf Trmt112 Ubc Ube2v1 Uba52 Uqcrc1 Vim Vtn Ybx1 Ybx3 Zfas1 Zfp26

Down-regulated or lower (387):
Aadac, Abcb10, Abracl, Acadm, Ackr1, Acp1, Acp5, Acsl5, Ahsp, Alb, Aldob, Amd1, Anapc13, Anapc5, Anp32b, Apeh, Apoa1, Apoa2, Apoc2, Apoe, Apol8, Apom, Aprt, Aqp1, Arf5,
Arl6ip1, Arpc3, Asah1, Asf1b, Atic, Atp5f1c, Atp5f1e, Atp5mc1, Atp5mc3, Atp5me, Atp5mf, Atp5mk, Atp5pb, Atp5po, Atp6v0e, Atp6v1f, Aurkaip1, B230214O09Rik, BC094435, Bccip, Bex1, Bex3, Birc5, Blvrb, C1qtnf12,
Ca2, Cacybp, Canx, Ccna2, Ccnb1, Ccnb2, Ccne1, Cct2, Cct5, Cct7, Cd5l, Cdc20, Cdc34, Cdk1, Cdk4, Cdr2, Cetn3, Cfl1, Chchd10, Cks2, Cldn13, Cox20, Cox5b, Cox6b1, Cox7a2,
Coxfa4, Creg1, Crip1, Crtap, Cse1l, Cst3, Cstb, Cstf2t, Ctsb, Ctsd, Ctsz, Cyba, Cyp2c68, D8Ertd738e, Dazap2, Dctpp1, Ddx3x, Dek, Dhrs4, Dpy19l1, Dstn, Dtymk, Echs1, Eci1, Eef1d,
Efhd2, Eif2b4, Eif2s3x, Eif4a1, Eif5a, Emg1, Erdr1x, Erh, Ermap, Etfb, Exosc7, Fam111a, Fbxo5, Fen1, Fgb, Fh1, Fkbp3, Fkbp9, Fnta, Ftl1, Ftl2-ps, Galnt1, Gcat, Gclc, Gcsh,
Gid8, Glrx, Glud1, Gm10221, Gm2223, Gm2710, Gm4076, Gm5805, Gmnn, Gng10, Golm1, Gps1, Gpx4, Grpel1, Gstm5, Gstp1, Gypa, H2ac23, H2bc22, H3f3a, H3f5, H4c3, Hacd1, Hadh, Haus1,
Haus4, Hddc2, Hebp1, Hemgn, Hint1, Hmbs, Hmga1b, Hmgb1, Hmgb3, Hmgn1, Hnrnpf, Hnrnpu, Hpx, Hsp90b1, Hspa8, Hspd1, Hsph1, Icam4, Ifi30, Ift140, Il2, Ipo5, Iscu, Isyna1, Jpt1,
Kcnn4, Kel, Kif22, Klf1, Krt20, Krt8, Lamp1, Lats2, Lbr, Lgals9, Lig1, Lmo2, Lpl, Lsm3, Mad2l1, Magoh, Manf, MARC2, Mcm6, Mcm7, Mdk, Metap2, Mgst3, Mki67, Mknk2,
Mns1, Mrpl12, Mrpl14, Mrpl16, Mrpl40, Mrps24, Mtm1, Ncoa4-ps, Ndufa12, Ndufa5, Ndufa6, Ndufb11, Ndufb3, Ndufb4c, Ndufb9, Ndufc1, Ndufs5, Ndufs8, Ndufv2, Nedd8, Nfe2, Nhp2, Nipsnap1, Nme1, Nme2,
Nme4, Nono, Nop56, Nsfl1c, Nsmce4a, Nt5c3, Nt5dc2, Nudt1, Nudt19, Nxpe2, Oaz1-ps, Orc5, Orc6, Ost4, Pabpc4, Pah, Paip2, Pcbp2, Pclaf, Pcna, Pcnp, Pdcd5, Pfdn1, Phb2, Pheta2,
Picalm, Pigq, Pin1, Pnp, Pnpo, Polr2b, Rbp4, Polr2l, Pomp, Ppa1, Ppbp, Ppdpf, Ppia, Ppib, Prc1, Prdx1, Prdx2, Prpf8, Psma4, Psma7, Psmb3, Psmb7, Psmc3, Psmd2, Psmd5,
Psmd8, Psme1, Psme2, Psph, Ptgr1, Ptma, Qdpr, Qprt, Rabggtb, Ranbp1, Rangrf, Rbp1, Rgcc, Rhd, Rnaseh2b, Rnh1, Rp9, Rpa1, Rpl17-ps10, Rpl22, Rpl22l1, Rpl35, Rpl39, Rpl7a, Rplp0,
Rps27a, Rps27l, Rps3a1, Rps4l, Rps7, Rrm1, Rrm2, Rtraf, S100a8, S100a9, Sap18b, Sar1b, Sdhb, Sdhd, Selenop, Serpina10, Serpina1a, Serpina1b, Serpina6, Serpinb6a, Serpind1, Serpinf2, Slc25a37, Slc25a38, Slc25a4,
Slc25a5, Slc29a1, Slc35b1, Slc40a1, Slc43a3, Slc4a1, Snrpd1, Snrpd2, Snrpe, Snu13, Acat2, Sp3, Spcs1, Spcs3, Srp9, Ssrp1, Stard10, Stt3b, Sumo2, Supt16, Taldo1, Tcea1, Tceal8, Tceal9, Tecr,
Tfdp1, Timm13, Timm23, Timm8a1, Timm8b, Tipin, Tk1, Tkt, Tmcc2, Tmem14c, Tmem256, Tmx1, Top2a, Tpm4, Tprg1l, Trappc1, Trappc2b, Trim10, Trim59, Tspo, Tst, Tuba4a, Txn1, Tyms, Ubac1,
Ube2c, Ugt2b34, Uqcc2, Uqcr11, Uqcrc2, Uqcrfs1, Urod, Vamp8, Vcp, Vdac1, Wdr82, Xist

Gene set: Sp3 Deficiency mouse GSE9124 sample 637
Study: GSE9124
